Organism: Homo sapiens
Source: Enrichr library LINCS L1000 Chem Pert
Set type: genes differentially expressed after treatment with a drug or compound
Resource: https://clue.io/

Up-regulated or higher (170):
NEU2, MT1G, IQGAP1, CAPRIN1, CYP2R1, EGFR, EDEM2, UTP25, ETV2, CCL25, KCNK7, APOE, HOMER2, VWA7, MIS18A, SPICE1, ENTPD4, POU3F1, RBMS1, CNPPD1, ITGA5, SPIDR, BTN2A2, SPDL1, SOX11,
NCR3, NEUROG3, NREP, ESR1, MAP2K2, ALG12, NPEPL1, HAVCR1, NOP14-AS1, ANGEL2, HINT1, TFPI, PLCE1, ZWILCH, CAPG, IL16, PATJ, C11orf71, CCR9, OTOF, LIMCH1, NPR2, ENDOU, CACNB2, PRY,
FAM234B, PTPN21, NBR1, HNF4G, LOX, AURKA, GPC1, LAMA1, BFSP2, DTNA, RPA1, SNHG20, HIGD1B, DPM2, PPP2R5D, TLCD3A, HERC6, RREB1, MBNL1, MELK, IL27RA, FOSL2, NABP1, CLU, ASIC2,
MLNR, CACNA1B, CTRB2, HSPA13, ECHDC1, DICER1, TCP10L3, SIGLEC8, PTGES, HLA-F-AS1, AKR1B1, DCN, CACNA1D, KNL1, PRCP, LAMP2, CEP68, PPIL2, SPACA9, SH3BP5, MTMR7, PKLR, KCNF1, AQP1, ELAC2,
AKAP8L, CFH, GUCA1A, OSGIN1, UMPS, AMDHD2, CD44, CCDC59, PPP6R1, REEP4, UBQLN2, ADCYAP1, REEP5, NPM1, JPT2, ARHGAP19, EPHA3, KAT7, ABCB4, EIF3B, RASL10A, ENSA, FOXC2, ANKRA2, PKP3,
HSPH1, ADRA1A, ITGA6, ARHGEF10, SND1-IT1, EDEM3, SMC1A, CNPY2, ADAM23, ARHGAP22, PTK2B, DVL1, SYNGR3, BRAP, ZNF586, AASS, BAP1, PTPN12, MEIS3P1, RHOV, CNTN1, ABCA5, MIA2, HSP90B1, PTMA,
PTPRF, IGHM, ZWINT, TDRD3, NR0B1, DLEC1, ZC3H7B, MPIG6B, APEH, ATP6V0A2, DDX31, NR0B2, KHDRBS3, PRPF18, NPR3, GOLGA2, CARD8, AKAP9, L1CAM, ISOC1

Down-regulated or lower (146):
- AASDHPPT (aminoadipate-semialdehyde dehydrogenase-phosphopantetheinyl transferase)
- ACOT7 (acyl-CoA thioesterase 7)
- ACTG1 (actin gamma 1)
- ADAM3A (ADAM metallopeptidase domain 3A (pseudogene))
- ADAM5 (ADAM metallopeptidase domain 5 (pseudogene))
- ADCY9 (adenylate cyclase 9)
- ADD3 (adducin 3)
- ADGRG3 (adhesion G protein-coupled receptor G3)
- AGK (acylglycerol kinase)
- ALDOC (aldolase, fructose-bisphosphate C)
- ALPG (alkaline phosphatase, germ cell)
- ANXA2P3 (annexin A2 pseudogene 3)
- APOC4 (apolipoprotein C4)
- APRT (adenine phosphoribosyltransferase)
- ARHGAP35 (Rho GTPase activating protein 35)
- ASB1 (ankyrin repeat and SOCS box containing 1)
- ASF1B (anti-silencing function 1B histone chaperone)
- ASGR2 (asialoglycoprotein receptor 2)
- ASMT (acetylserotonin O-methyltransferase)
- ATP2A3 (ATPase sarcoplasmic/endoplasmic reticulum Ca2+ transporting 3)
- ATP2C1 (ATPase secretory pathway Ca2+ transporting 1)
- ATP5MG (ATP synthase membrane subunit g)
- ATP6V1D (ATPase H+ transporting V1 subunit D)
- ATP7A (ATPase copper transporting alpha)
- ATP9A (ATPase phospholipid transporting 9A)
- BCL6 (BCL6 transcription repressor)
- BCLAF1 (BCL2 associated transcription factor 1)
- BID (BH3 interacting domain death agonist)
- BLK (BLK proto-oncogene, Src family tyrosine kinase)
- BMP7 (bone morphogenetic protein 7)
- BRCA2 (BRCA2 DNA repair associated)
- CA14 (carbonic anhydrase 14)
- CALM1 (calmodulin 1)
- CALM3 (calmodulin 3)
- CAPN2 (calpain 2)
- CARD10 (caspase recruitment domain family member 10)
- CASP10 (caspase 10)
- CASP2 (caspase 2)
- CBLB (Cbl proto-oncogene B)
- CCDC33 (coiled-coil domain containing 33)
- CCT5 (chaperonin containing TCP1 subunit 5)
- CD3G (CD3 gamma subunit of T-cell receptor complex)
- CD47 (CD47 molecule)
- CD80 (CD80 molecule)
- CDC25A (cell division cycle 25A)
- CENPA (centromere protein A)
- CETN3 (centrin 3)
- CHAD (chondroadherin)
- CHD3 (chromodomain helicase DNA binding protein 3)
- CHIC2 (cysteine rich hydrophobic domain 2)
- CHRNA4 (cholinergic receptor nicotinic alpha 4 subunit)
- CLEC5A (C-type lectin domain containing 5A)
- CLPP (caseinolytic mitochondrial matrix peptidase proteolytic subunit)
- CLSTN1 (calsyntenin 1)
- COASY (Coenzyme A synthase)
- COPB2 (coat protein complex I subunit beta 2)
- CRYAB (crystallin alpha B)
- CSGALNACT2 (chondroitin sulfate N-acetylgalactosaminyltransferase 2)
- CSTF1 (cleavage stimulation factor subunit 1)
- CTTN (cortactin)
- CYB5R4 (cytochrome b5 reductase 4)
- DAG1 (dystroglycan 1)
- DAXX (death domain associated protein)
- DBP (D-box binding PAR bZIP transcription factor)
- DEGS1 (delta 4-desaturase, sphingolipid 1)
- DGKA (diacylglycerol kinase alpha)
- DICER1 (dicer 1, ribonuclease III)
- DNAH17 (dynein axonemal heavy chain 17)
- DNAJC4 (DnaJ heat shock protein family (Hsp40) member C4)
- DOK2 (docking protein 2)
- DRG1 (developmentally regulated GTP binding protein 1)
- DSP (desmoplakin)
- DUSP3 (dual specificity phosphatase 3)
- DYNLL1 (dynein light chain LC8-type 1)
- EEF1D (eukaryotic translation elongation factor 1 delta)
- EFCAB14 (EF-hand calcium binding domain 14)
- EFNA4 (ephrin A4)
- EGFR (epidermal growth factor receptor)
- EIF4EBP1 (eukaryotic translation initiation factor 4E binding protein 1)
- ELAVL1 (ELAV like RNA binding protein 1)
- ELK1 (ETS transcription factor ELK1)
- EMC9 (ER membrane protein complex subunit 9)
- EVA1B (eva-1 homolog B)
- EVX1 (even-skipped homeobox 1)
- FAM184A (family with sequence similarity 184 member A)
- FBN2 (fibrillin 2)
- FBRS (fibrosin)
- FBXO11 (F-box protein 11)
- FBXW7 (F-box and WD repeat domain containing 7)
- FCMR (Fc mu receptor)
- FGFR1 (fibroblast growth factor receptor 1)
- FOXG1 (forkhead box G1)
- FZD7 (frizzled class receptor 7)
- GAR1 (GAR1 ribonucleoprotein)
- GFI1B (growth factor independent 1B transcriptional repressor)
- GGCX (gamma-glutamyl carboxylase)
- GNPDA1 (glucosamine-6-phosphate deaminase 1)
- GPD2 (glycerol-3-phosphate dehydrogenase 2)
- GPR161 (G protein-coupled receptor 161)
- GRB14 (growth factor receptor bound protein 14)
- GUK1 (guanylate kinase 1)
- H2BC8 (H2B clustered histone 8)
- HLA-DMA (major histocompatibility complex, class II, DM alpha)
- HOOK1 (hook microtubule tethering protein 1)
- HPN (hepsin)
- ID2 (inhibitor of DNA binding 2)
- IGSF3 (immunoglobulin superfamily member 3)
- IHH (Indian hedgehog signaling molecule)
- JADE2 (jade family PHD finger 2)
- LINC01565 (long independently transcribed non-coding RNA 1565)
- LRRC41 (leucine rich repeat containing 41)
- LSR (lipolysis stimulated lipoprotein receptor)
- MBNL1 (muscleblind like splicing regulator 1)
- MIR9-1HG (MIR9-1 host gene)
- MNAT1 (MNAT1 component of CDK activating kinase)
- MSH6 (mutS homolog 6)
- MYL9 (myosin light chain 9)
- NIBAN1 (niban apoptosis regulator 1)
- NOP14-AS1 (NOP14 antisense RNA 1)
- NR1H2 (nuclear receptor subfamily 1 group H member 2)
- NRIP1 (nuclear receptor interacting protein 1)
- NT5DC2 (5'-nucleotidase domain containing 2)
- NTRK2 (neurotrophic receptor tyrosine kinase 2)
- PAFAH1B3 (platelet activating factor acetylhydrolase 1b catalytic subunit 3)
- PIN1 (peptidylprolyl cis/trans isomerase, NIMA-interacting 1)
- PLK1 (polo like kinase 1)
- POP4 (POP4 ribonuclease P/MRP subunit)
- PSME1 (proteasome activator subunit 1)
- RAB27A (RAB27A, member RAS oncogene family)
- RPS6KA1 (ribosomal protein S6 kinase A1)
- SATB1 (SATB homeobox 1)
- SRC (SRC proto-oncogene, non-receptor tyrosine kinase)
- ST3GAL5 (ST3 beta-galactoside alpha-2,3-sialyltransferase 5)
- STAT5B (signal transducer and activator of transcription 5B)
- STX4 (syntaxin 4)
- SYNE2 (spectrin repeat containing nuclear envelope protein 2)
- TBC1D31 (TBC1 domain family member 31)
- TGFBR2 (transforming growth factor beta receptor 2)
- TIMELESS (timeless circadian regulator)
- TIMM17B (translocase of inner mitochondrial membrane 17B)
- TMCO1 (transmembrane and coiled-coil domains 1)
- TOR1A (torsin family 1 member A)
- TPD52L2 (TPD52 like 2)
- TXNL4B (thioredoxin like 4B)
- ZMYM2 (zinc finger MYM-type containing 2)
- ZNF451 (zinc finger protein 451)

Set: CPC012 MCF7 24H-BRD-A43155244-10.0
